NOX1 knockdown 96h A375
Homo sapiens, Enrichr library L1000 Kinase and GPCR Perturbations

Set type: genes differentially expressed after knockdown, knockout, mutation or overexpression of the named gene
Resource: https://clue.io/

Up-regulated or higher (300):
MACO1, GARNL3, LRRK1, KIAA0087, RARS2, CHRNB4, LRP2BP, CRYBA4, FOXD3, HES2, VENTX, AIRIM, THAP9, CRIP1, IQSEC3, IBA57, ZBTB33, PASK, EPCAM, ARHGAP32, IL12B, ZNF43, SARDH, RBMXL2, SPIDR,
LINC01558, GRIN2A, MSI1, DNAI1, MYF5, CEACAM8, ERBB4, SLC5A12, MGC2889, MLNR, ITGA2, FOXN2, IL24, KCNF1, WRNIP1, PDPK1, DHX29, PRRC2C, LIAS, DOCK3, GABRB3, ZFP36, KNL1, TSC22D4, MOS,
PKD2L2, LRTM1, ERC2-IT1, ADRB3, CTAGE1, DBT, LPXN, PPP4R4, PAOX, H4C7, DMC1, TAS2R13, YWHAH-AS1, TREH, FLJ13224, CREB3L1, INHBC, B3GALT5, CHRM2, IKZF3, MTTP, COLGALT2, IFT140, DLGAP4, MAGEB4,
NABP1, LBX1, SCGB1D1, POLH, CFAP46, WSCD2, RGS12, CNTNAP3B, KRT12, SPO11, DMPK, DSN1, KRT33B, DTX3, ZNF480, LINC00652, GAS8-AS1, GSC2, CKAP4, NAALAD2, KRTAP4-7, MAGEB3, NOP14, SCRT1, RXFP3,
AANAT, ZMYM6, SLC25A42, FLJ20712, SCT, FZD10, SIK2, H3C11, LOC441204, GFM1, GRM7, NRDE2, MECP2, GNAT2, RPL6, WWOX, PROP1, MIP, RBM26, KIAA0408, MYL5, DNMT3A, SP100, GRIA3, LOC646934,
GPR25, ETV2, ADARB2, OGFOD2, GNRH1, PTGS2, ZNF343, RBPJL, SYK, LINC00837, MMP27, SOX1, MUSK, VAC14, IRF4, GABRR1, ARHGEF2, GRIN1, ISYNA1, PLCB3, POU4F2, GNAT3, CCR4, PDE5A, PPP1R37,
MBOAT7, WIF1, IQCK, NOP14-AS1, C2CD2, OR2C1, NECTIN3, H1-1, MYH6, FOXF2, EPB41L3, ANKS1B, MSH4, GRIK1, FBXL8, USP34, SLC34A1, SSX5, ATP1B4, H1-5, ZBTB35, FCAR, GPR161, DTNA, TNXB,
NOL10, SH3BP2, NSUN7, HEYL, G6PC2, P2RY10, ALAS1, RAC1, POPDC2, TAAR2, ZNF771, GPR135, HMBOX1, RAD52, DCAF13, MYO5A, MLLT1, DBF4B, ZNRD2, CACNA1E, SOX5, EFCAB14, LRIG2, H3-3B, PRO2012,
RAP1GAP, FAM13C, TCOF1, LRRC2, CSNK1E, ACKR2, TNFSF15, H3-4, CCDC144A, PRRG3, CDH22, SMIM2, ABL2, PVT1, PDCD1LG2, OGT, ARHGEF40, PIERCE1, RGS17, IL1A, MAGI2, LILRB2, GNAI1, EIF1, CCT8L2,
MOSPD1, RPL35A, APOBEC3F, IVD, SIAH1, HTR7P1, NR5A1, CYB5R1, OR7C1, PGK2, ZNF287, GLP2R, CDH5, DPY19L1P1, ZNF669, YIPF3, CFAP69, ATP6V0E1, TRHR, ADAM18, LINC00588, TTYH1, TNMD, HAUS3, KDSR,
LAMB3, RUNX1, GRID2, TFAP2C, LARP7, SPRY4, BPNT1, PTPN9, NLGN4Y, RAB40A, MANEA, CDK5R1, RAD51B, SNX29P2, MEG3, HERC4, SRP14, AFDN, NFATC4, DIAPH2-AS1, H2BC11, SH2D3C, DKK2, KRT31, KANK3,
FNTA, LAG3, TBL1Y, FZD5, PDGFRA, RPS6KA2, ANK2, NOX3, LOC100127886, RPLP2, MYH3, LCOR, FAT1, GPR68, CHODL, SIX6, PIK3C2G, HIC1, CELSR1, MTSS2, TIPRL, SLC25A24, MGAT5, KCNV1, ADAM11

Down-regulated or lower (300):
LYSET, TFDP1, DPY19L1, RPL22, SLC35B1, TEX2, IL18RAP, TM9SF1, SNRNP40, POU3F1, UGGT1, HFE, ORC2, PRR7, BAP1, CLTA, NHERF4, TBC1D5, VPS8, RPS3, GAMT, DGCR11, PURA, FGF17, FASTKD4,
ASPA, CTSZ, ATAD2B, COG4, PIK3C3, PRP4K, MAS1, GABARAPL2, MINDY1, PROSER1, TATDN2, STMN1, PRKACG, KIF11, MCC, ATP6V0A4, ZNF783, THADA, ENTREP3, ACTR6, SYNRG, CCDC28A, RNF40, SLCO1B3, TBK1,
CAMK2G, PAPPA, NECAB3, MRPS27, UTY, ALG12, DNAJC8, FZR1, RPA2, DIAPH1, KCTD2, SH2B1, HDAC7, RPS3A, MXD3, RPL9, TIMP1, SCUBE3, SLC43A1, OR1D2, VAPB, HADHA, ATP8B4, SNIP1, RECQL5,
SEPTIN11, THRA, ATP6V0A2, NPLOC4, ATP5F1B, GMFG, MAPRE3, AKAP7, GCGR, LINC00328, NUDT15, FANCC, EGFL7, ARRB1, PPIA, RPL32, ZNF384, ZNF410, PRPF38B, CFAP70, CUEDC2, XPA, RPS29, PFN1, ADAM10,
USP21, CADM3, LOC100129648, RINT1, HSPA8, MLYCD, CCDC25, CDC37L1, APOL6, RNF208, POLR3F, SLC6A13, ZNF484, WDTC1, SKIC8, CIZ1, RPS12, ASB13, LIPA, CTSL, YARS2, PUF60, CD5, INTS5, APEX1,
UTP18, SLC39A9, POU6F1, LRP10, VIM, HCG26, SLC35A3, HNF1B, DEF8, PADI1, SEPHS1, MCRS1, TMBIM4, SEMA4G, RND1, YIF1A, NUP98, MGAT2, BMPR1B, GEMIN6, GLB1L, FBXO41, LFNG, HIF1AN, DCTN5,
C6orf15, EMC3, CNIH1, NUP85, NUP188, TRIM37, SZRD1, PRPF19, ARHGAP17, PCYT2, TK1, RPS2, TMEM109, SKP1, ZAP70, TBXAS1, DUSP3, ATG13, FRS3, PAAF1, RUNX2, HSPA14, MRPS22, GLRX5, CHMP2A,
KIR3DX1, TMCO1, STARD8, TADA2A, RPS15A, TRAPPC14, ILK, CEACAM4, ZIC4, TXNL4B, TNFRSF21, RPS27A, CREG1, WRAP73, RRN3P1, NUDT13, UBE2D4, SMUG1, LDLRAP1, SEM1, PPFIA2, LZTS3, ANAPC1, EXOG, ALKBH1,
PDCD6IP, PRDM4, MDH2, FAM174C, LEPROT, RPL13A, SLC15A1, CCDC30, MAZ, NOL11, BAG1, SLC25A38, EMC1, ARF3, PLCB2, COX6B1, GAPVD1, CNGB3, EBP, DELE1, USP10, CASP7, RPL41, EDA2R, CA14,
IL22, PATJ, TNK1, BPNT2, ARFIP1, PDE4D, CBX8, PLSCR1, DIS3, NECAB2, TINF2, ATG9A, KIF1C, CST8, PIGH, EIF2B2, SDHAF1, ARL5A, RPS10, SCARB1, AAGAB, TPT1, PHLPP2, LINC00472, NUP153,
STK11, SNRNP200, BRD1, APBA1, PTRH2, CFH, MTPAP, XBP1, HEATR3, LGALSL, INKA2, RAB35, RPL34, RPS18, HABP4, ZNF276, ETF1, CDC25A, ICMT, DDX3Y, BNIP1, BLVRA, CHRD, SFRP1, GLI1,
DNM1, LIMK1, RPSA, NPM3, ZSCAN32, LCP2, SAP18, RPL3, MAPKAPK3, UBE2L3, URGCP, DCLRE1B, GREB1L, MEIS3P1, SNX6, POLR2J2, HLA-DPB1, HOXC13, DCAF11, ATG4A, CSNK1G3, PIGC, CSTF2, GAN, DARS2
